GRK5 knockdown 96h HT29
Homo sapiens, Enrichr library L1000 Kinase and GPCR Perturbations

Set type: genes differentially expressed after knockdown, knockout, mutation or overexpression of the named gene
Resource: https://clue.io/

Up-regulated or higher (300):
LRRC3, NTRK3, GK, NFKB2, ZCCHC4, CPSF6, PSMF1, RPS12, NUFIP1, ACAN, RPS6KB1, PDX1, ZIM2, DLG2, GDF11, GABRB2, ZKSCAN5, PPIA, PART1, SIX5, PRPS1, SP110, ING2, HKDC1, OSBPL7,
LOC100272228, PARVB, A2M, FBLN2, PELO, PPIL6, HMOX1, PEX16, NR3C1, IFNA21, THOC6, NYX, HLA-DRA, TNFAIP3, KRT38, TMEM184C, BARX2, MYBPC3, OR7E19P, DNM2, TRPC7, HTR7, BAD, CRYBA2, RING1,
BMP8B, TSR2, MAPK8IP1, XAB2, NELFA, TCTN3, TSEN2, EFR3B, EPB41L4A, RACK1, KLHDC2, BRCC3, GNL2, RRP9, KIF25-AS1, PPIG, GNPDA1, ELK1, MAN2B2, AFF3, RREB1, SMR3B, HDLBP, PEAK1, CEP41,
ATP6V0A4, PDCD4, CACTIN, REG1B, DOK3, ADAM30, LPIN1, PNMA3, ZNF446, LGALS13, PRM2, DOP1B, ACADSB, GPR3, KLHL11, PSMD5, GDAP2, SLC25A10, LPO, ENOX2, XPOT, PARG, CALM3, BNIP1, IKZF5,
MAS1, PCDHA3, CLDN9, LIMA1, TRPV5, MISP, ZC3HAV1, PARP8, LETM1, OR7E47P, AFF2, WNT6, SLC26A3, DCAF15, TBX5, OR7A5, GFER, MGST3, KRT9, DUSP9, CEP290, GNB1L, ELL, XPNPEP2, OR10C1,
CCL1, EPHA1, PPFIBP2, HLA-DOB, MKLN1, FMO6P, CDYL, POU2F1, SPAG11A, RFPL3S, FNBP1, NOL10, FARSA, C22orf31, PAPPA, MTHFR, EMX1, TOM1L2, URB1, SDK2, SSX3, MYO5A, TUBA8, DSCAM, NGDN,
HES1, CRYBB3, TRAPPC3, ALAS1, BMP10, LOC92249, H2AC4, NENF, CDH7, KRT33B, EEF1G, RUNX1, SHOX, CSNK1D, CPVL, TAF6L, VAV1, RPL39, SLC6A9, PRKG2, TEC, PPDPF, LARS2, NRF1, SLC26A1,
WIZ, LRPAP1, SOX21, MAN1B1, NUMA1, TCP11, WDR70, RPL32, PIP, MRPL13, TSKS, FARS2, MC2R, CROCC, UGDH, ADARB2, GRK1, SLC2A8, VDAC1, NOP2, RORB, RGS12, MTMR10, PARP12, B4GALT3,
KPTN, SEPTIN8, CYP4F12, CSTF2, IRS4, CCDC7, MUC8, NIPAL3, IFI35, LCP1, HTN1, MYH3, OPRL1, VPS39, CCR8, YLPM1, GLE1, KCTD17, PRX, ZCWPW1, CIRSR, PRKAG2, LIN37, MEF2D, POFUT2,
SLC25A1, ERCC5, AGTR2, UFSP2, ERBB3, POU3F3, C1orf105, S100A11, RABL6, HIC1, TTBK2, RPS27, WWOX, XRCC4, LUC7L2, RAP1GAP, SH3BP4, IFIT1, DLGAP2, OPCML, GML, ERG, SLC26A2, LOC399904, ZMYM1,
ABCB7, CACNA1I, TAF9B, MSI1, NIPAL2, CDK7, IBA57, MAMLD1, RAB5IF, QPRT, ASIC1, CACNA1F, DNAJC4, GDE1, RNF126, SPP1, KLHL28, SNTB2, RPL18, CEACAM6, ARHGAP19, CTAG2, TMEM161A, ABCC9, ZNF550,
CYP11B2, LINC00597, CEP131, PDCD2, EHMT1, DHRS7, ACOX3, POLA1, BTG3, HS3ST3B1, DIMT1, ZNF324B, MPHOSPH10, SIGLEC8, GLP2R, TONSL, PHACTR1, GLRA2, RBM41, PUM3, PDE6A, ZNF350, TMEM33, MFN1, STXBP5L

Down-regulated or lower (300):
TSR1, COLEC10, DESI2, FAM204A, ATN1, ZNF623, BAG1, AGPAT1, CTRL, MTSS1, RPL3L, LINC00260, C1orf116, ZNF549, LOC157627, RLN2, RWDD2B, AP4E1, SALL2, HHEX, KNL1, SRSF3, INO80D, NECTIN1, RPS18,
VPS35L, MIA2, MADD, ANKS1B, CDY1, CFAP74, AP2A2, TRIB2, AGL, TAF7L, RBMY2FP, MAP3K10, UBP1, EIF5, RER1, ITM2B, CGGBP1, DUSP3, MTO1, CPNE7, EIF4G2, IAPP, TOGARAM1, ALG12, LOC730227,
OR7C1, SLC22A17, EPS15, B3GALNT1, TALDO1, KRT32, SIRT5, BEST2, EGFL7, ALG5, LINC01963, PIK3C3, NRAS, HAO1, CELF3, GJB3, RFNG, TPT1, BCL2, ADI1, C3orf18, ARMCX4, ERN2, LAMA1, MBD4,
GRIN2C, CORO1B, RNF123, ZBTB5, TMEM176A, OPRM1, SLC25A22, CAVIN3, CYP2C19, LYZL6, SLC10A3, MROH9, PDE6C, YWHAH, MORC1, APPBP2, COQ8B, GMEB2, CD4, POLH, MAB21L1, SRSF10, IL15, UBE2D3, MOS,
PPY2P, SMG6, FAM149B1, HTR1A, KCNC3, GGA3, RABEPK, SMYD3, FAM13C, OVOL2, KIAA1661, MLNR, MMP24, COL5A2, NOL8, NOS3, VOPP1, POGLUT2, IL12B, FAM224A, CAAP1, MAP3K7, RPL23A, RBPJL, IFNA5,
WSB1, GRM1, BIRC2, SPO11, CALM1, CST5, IRAK1, NGRN, HOXB5, HSD17B7, MAP3K5, CPM, KIF24, PPP2CB, EN2, GTF2E2, CTDNEP1, ZNF214, H3-3B, PSMA1, CRELD2, H2BC9, ZBTB18, FAM89B, DRC8,
TES, RAB27B, CACNA1A, STEEP1, GNB1, KLK14, NSL1, CDH20, DNAJB12, CSRP1, PIN1P1, FFAR3, STAG2, SLC26A10P, MCF2L2, FAM107A, ASPHD1, TPT1P8, DMC1, SSR4, USP53, CIDEA, ANK2, YBX3, RAB17,
DENND2D, FOXRED2, MTOR, KIF26B, LILRA6, TRO, RAB1B, GPR85, MAP3K6, MITF, ANKRD1, MYEF2, EWSR1, P2RY4, SIM2, GRIN1, RPS4X, PRRG2, STX11, E2F1, APOE, DUSP26, PYGO1, FUBP1, FERRY3,
IFT52, CHMP4A, HNRNPH3, PHTF1, MOBP, RNF138, PITPNB, ZNF780B, HOXD10, GLRB, PITX3, PCDHB1, MGC13053, BICRAL, UTP3, GON4L, ETV7, GOSR2, CCDC87, RGR, CADPS, C11orf58, THAP9, SPCS3, WNT2,
FIRRM, PARVA, WSB2, SLC6A2, PDS5B, PGAM2, MFF, DGCR8, SEC31B, ZNF250, PALS2, RSU1, CACNA1G, ZNF304, ACSL3, NPC1, GABRG2, CFL1, AMELX, VSIG10, UBE2N, CD36, CDK11A, TPM1, MED8,
PRKD1, CORO1C, CMKLR2, YWHAE, FBXW10B, ARID4A, PURG, LINC00574, PRSS53, HEXA-AS1, OGFRL1, NLE1, ZNF354A, EIF3A, YIPF4, CENPA, GP6, HRH4, FSTL3, TRIP11, RETREG3, AKR7A3, SEMA4A, IFNA8, FOXP3,
BLTP2, AGER, TEP1, PDIA2, G3BP1, HSPA8, GDI1, PLEKHA8P1, DNAH3, RYK, DCK, LOC51145, PDGFB, GABBR1, THRA, TTLL5, RABEP2, ITGAE, IPPK, MORF4L1, CLOCK, KCNC4, SEMA6B, FANCL, SEPTIN11
